Set: LJP008 HT29 24H-GSK-461364-0.12
Species: Homo sapiens
Database: Enrichr library LINCS L1000 Chem Pert
Set type: genes differentially expressed after treatment with a drug or compound
Resource: https://clue.io/

Up-regulated or higher (49):
- ABCC3 (ATP binding cassette subfamily C member 3)
- ADAM28 (ADAM metallopeptidase domain 28)
- AGR2 (anterior gradient 2, protein disulphide isomerase family member)
- AMIGO2 (adhesion molecule with Ig like domain 2)
- ANOS1 (anosmin 1)
- AQP3 (aquaporin 3 (Gill blood group))
- AUTS2 (activator of transcription and developmental regulator AUTS2)
- BAG2 (BAG cochaperone 2)
- BST2 (bone marrow stromal cell antigen 2)
- CCND2 (cyclin D2)
- CD55 (CD55 molecule (Cromer blood group))
- CEACAM6 (CEA cell adhesion molecule 6)
- CHERP (calcium homeostasis endoplasmic reticulum protein)
- CNOT4 (CCR4-NOT transcription complex subunit 4)
- DLK1 (delta like non-canonical Notch ligand 1)
- EGR1 (early growth response 1)
- EPHB2 (EPH receptor B2)
- FOSL1 (FOS like 1, AP-1 transcription factor subunit)
- GEM (GTP binding protein overexpressed in skeletal muscle)
- HOPX (HOP homeobox)
- HSPB8 (heat shock protein family B (small) member 8)
- IFI44L (interferon induced protein 44 like)
- IFIT1 (interferon induced protein with tetratricopeptide repeats 1)
- IGHM (immunoglobulin heavy constant mu)
- ISG15 (ISG15 ubiquitin like modifier)
- LBH (LBH regulator of Wnt signaling pathway)
- LDLR (low density lipoprotein receptor)
- LRRFIP1 (LRR binding FLII interacting protein 1)
- MIR22HG (MIR22 host gene)
- MLPH (melanophilin)
- MTA1 (metastasis associated 1)
- MUC5B (mucin 5B, oligomeric mucus/gel-forming)
- MYH11 (myosin heavy chain 11)
- NPTX2 (neuronal pentraxin 2)
- OBSL1 (obscurin like cytoskeletal adaptor 1)
- OSBPL3 (oxysterol binding protein like 3)
- PROM1 (prominin 1)
- RHOBTB3 (Rho related BTB domain containing 3)
- SEPTIN9 (septin 9)
- SLC30A1 (solute carrier family 30 member 1)
- SLC38A1 (solute carrier family 38 member 1)
- SPON1 (spondin 1)
- STK17A (serine/threonine kinase 17a)
- TCIM (transcriptional and immune response regulator)
- TENT5A (terminal nucleotidyltransferase 5A)
- TFF1 (trefoil factor 1)
- TFPI (tissue factor pathway inhibitor)
- TGFBI (transforming growth factor beta induced)
- ZNF91 (zinc finger protein 91)

Down-regulated or lower (53):
GLDC, PCP4, CCNF, GLUL, CDK1, TOP2A, AZGP1, HSPA1A, ANG, SCML1, CDC42, VCAM1, STEAP1, KRT23, ALDH1A2, RNASE4, NKX3-1, PRAME, QPCT, TMEM45A, DNTT, HLA-DPB1, KLK5, EPHA3, CDC45,
TFPI2, MELK, CDK2, SERPINB2, ATAD2, KCNJ16, DCN, FHL1, NET1, SULF1, MSMB, THBS2, DTL, KRT14, CTSK, UBE2A, PCDH9, COL3A1, CYP26B1, CYP1B1, UBE2C, HMGB2, GATM, PENK, FANCI,
NUSAP1, COL1A2, CD200
